Organism: Mus musculus (genes given as human orthologs)
Source: ChEA3 benchmark signatures
Content: genes that go down after a single transcription factor is knocked out, knocked down or overexpressed (GEO study)

Genes (288):
ACTA2, ACTB, ACTG1, ACTN1, ADD1, AEBP1, AHNAK, AKR1A1, ANAPC5, ANXA1, ANXA4, ANXA5, ANXA6, APP, ARHGDIB, ARHGEF25, ARL1, ARL6IP5, ARMCX2, ARPC2, ATP6V1G1, B2M, BASP1, BGN, BMI1,
BRK1, C12orf57, C3, CALM1, CALU, CAVIN3, CBFB, CBX6, CD34, CD63, CD81, CD99, CDO1, CFL1, CLEC3B, CLIC1, CLK1, CNN2, CNN3, CNPY2, COL1A1, COL1A2, COL3A1, COL5A2, COL6A1,
COPA, CPE, CRABP1, CRTAP, CRYZ, CSF1, CST3, CTDSP2, CTNNB1, CTSL, CXCL12, CXCL5, DAP, DCN, DDAH2, DDB1, DDX39B, DDX5, DLK1, DNM1, DSTN, DYNLL1, EEF1D, EID1, EIF4A2,
ELOB, EMB, EMP1, EMP3, EWSR1, F3, FAM3C, FBLN2, FKBP9, FN1, FOXO3, FSTL1, FYRD1, FZD2, GABARAP, GAS1, GAS5, GHR, GNAI2, GNAI3, GNG10, GSN, H1-0, H19, H3-3B,
H3C11, HCFC1R1, HIF1A, HK1, HMGN1, HNRNPD, HNRNPH1, HNRNPM, HSP90B1, HSPA5, ID2, IFITM3, IGF2, IGFBP6, IGSF10, IKBIP, IL1R1, ISLR, ITGAV, ITGB1, ITM2B, ITM2C, JUND, KCTD10, KDELR1,
KRTCAP2, LAMP2, LAPTM4A, LEPROT, LGALS1, LIMA1, LMNA, LOX, LPAR1, LPP, LRP1, LUM, LXN, MACF1, MAGED1, MAGED2, MAN2A1, MARCKS, MATN2, MCFD2, MEG3, MMP14, MORF4L1, MORF4L2, MRFAP1,
MSN, MT1A, MT2A, MTCH1, MYADM, MYH9, MYL12A, NDRG1, NFIX, NISCH, NNT, NPM1, NPTN, NSA2, NUCB1, NUCLEOLIN, NUDT4, OGN, OSMR, PCDHGA10, PCOLCE, PDCD4, PDGFRA, PDIA3, PFN1,
PKD2, PLP2, PLPP1, PLPP3, PLXNB2, PNP, POSTN, PPIB, PRDX4, PRKACB, PRKAR1A, PRRX1, PRRX2, PRSS23, PSD, PTGIS, PTMA, PTN, PTP4A2, PTTG1IP, PTX3, RAB9A, RABAC1, RAC1, RBBP7,
RBM17, RBM3, RBP1, RECK, RPL10, RPL13, RPL21, RPL23A, RPL28, RPL34, RPL37, RPL37A, RPS10, RPS11, RPS15A, RPS23, RPS24, RPS26, RPS27A, RPS28, RPS5, RPS7, RRBP1, RSRP1, RSU1,
RTN4, S100A11, S100A4, S100A6, SAR1A, SAT1, SEC31A, SEC61G, SELENOF, SEPTIN2, SEPTIN7, SEPTIN9, SERPINF1, SERPINH1, SFR1, SFRP1, SFRP2, SGPP1, SLC12A2, SLC3A2, SLC44A1, SMOC2, SNAI2, SNHG1, SNRPG,
SOCS2, SPARC, SPP1, SPTBN1, SRP14, SRSF5, SVIL, TAGLN, TCEAL9, TGFB1I1, THBS1, THBS2, THY1, TIMP3, TM7SF3, TMED3, TMEM165, TMSB10, TMSB4X, TPM1, TRIM28, TSPAN4, TUBA1A, TUBA1B, TUBA1C,
TWSG1, TXNDC5, TXNIP, UGDH, VCAN, VCL, VEGFD, VKORC1, WLS, WSB1, YWHAQ, ZFP36L1, ZFR

Experiment: PPARG OE MOUSE GSE2192 CREEDSID GENE 865 DOWN
